SARS-dORF6_12Hour_23935999_GSE47962
Homo sapiens, Harmonizome dataset GEO Signatures of Differentially Expressed Genes for Viral Infections

Study: GSE47962
Link: http://www.ncbi.nlm.nih.gov/geo/query/acc.cgi?acc=GSE47962
Set type: virus perturbation
Association: gene-virus associations by differential expression of gene following viral infection
Measurement: gene expression by microarray

Increased expression (300):
FXR1, CREB1, NEMF, WASHC4, FAM76A, ZNF283, NPAT, ZNHIT6, SPAST, SNHG12, ZNF420, ZC3H11A, BECN1, HACE1, ZNF562, MAMDC4, CUL4A, MORC3, RB1CC1, PRP4K, DDX11, TDRD3, ELMOD2, PHF14, LCOR,
TMX3, GNPDA2, SLF2, HLTF, TIA1, VDAC2, RINT1, HECTD2, ANKRD13C, ZNF37BP, ZNF133, ARHGAP12, STXBP3, ZNF678, WAC, IBTK, RICTOR, NUP133, DNM1L, ZNF644, ORC3, CHFR, MMUT, PIBF1, LYST,
XRN1, GZF1, PHACTR3, KATNA1, ACTR10, FEZ2, PMPCB, PPP1CB, PPP2R5C, CEP95, SP3, ZNG1E, TANK, C11orf58, UBE2L3, NDUFAF7, MIR29B2CHG, EBP, PIGK, MMADHC, GPBP1, GCA, CDC40, MTF2, PSMA1,
ODR4, ZNF234, ANKRD20A2P, CASP8AP2, USP47, MNAT1, MITF, ANKRD36BP2, DNAJB14, ZNF273, DLD, SUPT16H, ZBTB35, YTHDC2, PITPNB, MTRNR2L6, AKAP8, RBM41, TMA7, DMTF1, BRK1, IMMP2L, ZNF33A, SNX24, TLR3,
TXNL1, GOLGA6L9, BCLAF1, RASA2, TIMCC, DCAF17, NSRP1, ANAPC4, CCDC6, PHETA2, ZNF557, GOLGA1, BLZF1, SRSF10, FGF7, LOC100507131, EIF5, PPT1, ZRANB1, ZNF552, TRIP4, DYNC1I2, DTNBP1, PNISR, SNX4,
ZMYM5, OSGIN2, SLC30A9, CWC25, TDP2, NEAT1, TDG, RPL19, ARHGAP24, SAMD9L, CDC27, PWWP2A, LOC100506123, PSG8, YWHAQ, NECAP1, NR1D2, GMFB, TRNT1, PPWD1, GPAM, USP53, TTC17, LOC730102, PSPC1,
SPTLC1, TRAM1L1, SRPK1, CCT6A, TRIM38, EIF3H, CDC23, ADRB2, PMS2P4, PTAR1, B3GNT5, EMP1, TIGD2, ZNF12, KIN, ZNF700, DUSP12, C3orf52, ITGB1, PSMA3-AS1, NDST2, SMA4, SLC38A9, ZNF137P, RNF19A,
SNX13, ACTR8, GOLGA4, ZNF614, CCT6A2P, IDH1, SFXN4, NUP160, TBC1D26, MBIP, ZNF550, RFC1, ZNF600, FCHO2, INTS4, LARP7, MAB21L4, GAL, EXOC1, DENND4A, GPD1L, ATP5PB, DARS1, AIMP2, CEP192,
EIF2B1, PRPF40A, ATP6V0E1, CDC50A, ZNF561, ZYG11B, NET1, ZRSR2, DDX55, STAT5B, ZCCHC8, BLVRA, MYO1B, ARRDC4, AGPS, SLC25A16, GPCPD1, PPP1R12A, GCSH, CCNL2, RIGI, EIF4A3, FASTKD5, MPHOSPH8, UBXN2B,
MTRF1, PDCL3, RRN3, CD55, HOOK1, SEC11A, PHLDB2, PARN, TRIT1, TCEAL4, ZNF248, BNIP2, FRYL, TMED5, CHD9, PTPN2, TENT2, PIGL, TRIM6, SLC25A46, FAF2, TOB1, ZNF569, SGMS1, RAPGEF3,
VEZT, COPG2, RNF139, MED1, SLC38A6, FBXO22, TSC22D1, KLHL12, SMG1, GUF1, NCBP3, ZNF587, POLG2, SLC40A1, TRMT10C, PSMC6, TFRC, BICDL2, ALPK1, U2SURP, ADAM28, CEMP1, LOC100506548, OFD1, RBM17,
GBP2, ZNF197, SMARCAD1, ACAP3, TTC27, RNF144B, BCCIP, ETAA1, MAB21L3, ADHFE1, PCNP, BCAP31, MAPKAPK5, NR2F2-AS1, AASDH, TAF1D, ATP6V1G1, RARS2, MLH1, UBE2W, ZNF292, REEP5, RPLP0P2, UGT2B10, GCNA

Decreased expression (300):
NDUFS8, PKP4, MIR600HG, MGAT2, EPB41L1, PRR13, KIF2A, UTS2R, YY1, SART3, ZNF689, CTNNBIP1, KCNK1, SLC25A23, CLDND2, ZHX3, SMAP2, NFX1, UQCRFS1, GLRX5, SLC16A14, FHIT, PLA2G12A, SNAPC2, FNDC10,
NUDT3, RNF5, ATP6V0CP3, RNF220, VWA1, THTPA, MDH2, FOXA2, EPOR, CORO2A, TLNRD1, ITPKA, PARS2, PCDH1, AKAP1, MRPL50, MRPS18B, FAAH2, PRMT6, GRB2, STK11, LOC100287015, MORN4, ALKBH4, RNF187,
URB1-DT, SIGMAR1, RAD23B, RNF26, TXNL4A, POLDIP2, TMPRSS4, ABCF3, ABCB8, GEMIN8P4, URM1, MOSPD3, BAHCC1, VCF2, KPNA4, TIMM29, EIF4ENIF1, ENO1-AS1, CDPF1, HSPE1, PNO1, SSBP3, LOC729887, FIZ1, TECPR2,
RRAS, AP5S1, PTPN3, PCDH19, NCOA5, OPLAH, RWDD2A, PABPN1, ACP5, BOLA1, AMOTL1, ZBTB7A, KHDRBS3, ZNF786, PER2, ZNF593, SAP25, STMN3, METTL26, GPR153, SPATA2, HSD11B1L, ZNF609, TPRG1L, PIGP,
ZFPM1, LOC100996385, XTBD1, CNNM2, TNS4, MTHFD1L, SLC35A2, ABCC2, MRPL34, FAM120C, RNF41, CBX5, CBFB, SFR1, ZFYVE28, SLC39A4, PSME3, AARS2, MAP3K11, C1QBP, SCGB3A1, BIK, GPR107, PPDPF, MIER2,
LOC100506098, PPP1R13L, N4BP1, TTC39C, LRRC37B, TCOF1, HDLBP, GNG5, C19orf73, ACTR3B, HECA, MAN1A1, PTGFRN, ZNF524, EIF4EBP2, RHOBTB2, NSD1, FOSL2, ZNF8, HNRNPL, WWOX, NAF1, TMEM238, ZBTB8A, PRDX5,
ARL6, PUF60, TRAPPC9, LIFR-AS1, CENPO, AIFM1, ACO2, ATP6V1E2, IGSF8, RNF19B, DOP1B, ADNP2, NKIRAS2, C8orf48, ASB7, DYRK3, TMEM92, SHC4, PRCC, PDK2, WIPF2, SND1, RNF208, NUP62, LMAN1,
RPP25L, ORMDL3, ST8SIA4, LMTK3, MEN1, CD6, TUSC2, MAT2A, HOMER1, SMOX, RTN2, TBL1Y, MTSS1, RAB3A, CDKN1B, ABITRAM, B3GALT4, ZNF791, SERP1, MAST1, DHODH, CENPBD1P, CHP1, CMC4, RAVER1,
VDR, HEXIM2, ISYNA1, SH3BGRL3, FBXO27, MFN2, INTS15, PRICKLE3, CCDC69, TRERF1, BRD7, MAFG, SSR4P1, ADAM6, SNAP47, DNAJC3-DT, ABCB10, TSACC, EMC9, POP7, AKR7A2, EIF4E3, PTPRA, XKR8, CCDC117,
TMEM223, SMYD5, TSTD1, SF3A1, SLC5A5, GSK3A, LOC100287590, PPM1E, HOMEZ, ATP6V0C, ARPP19, NAV1, PRKAR1B, CATSPERD, HCFC1R1, P3H3, NOC4L, KLHL26, PPARA, COX7B, ATP6V0E2, NUDT14, CREM, HEY1, UBIAD1,
EPOP, PTPN18, LIN37, ZNF628, NUAK2, NENF, USP31, PLIN3, CAMKK2, YIPF2, CDC42BPA, C11orf71, EPHX1, MIS12, TAF10, KHSRP, SETBP1, KIF1C, PELO, CBX8, ITPRIP, SUMF2, GCC1, ERAL1, FAM53B,
MGAT1, TRAF7, ZNF436-AS1, MAPT, DNAJC4, RNF126, NHERF1, MID1IP1, JPH1, MANSC1, RTN3, PGAP4, LOC158960, SLC25A44, CACTIN, KBTBD7, ZNF574, NKRF, CDC26, SAC3D1, AP2B1, SFXN2, FNBP1, ZNF317, ROMO1
